LJP007 HEPG2 24H-PD-0325901-0.37
Homo sapiens, Enrichr library LINCS L1000 Chem Pert

Set type: genes differentially expressed after treatment with a drug or compound
Resource: https://clue.io/

Up-regulated or higher (79):
- GALNT12 (polypeptide N-acetylgalactosaminyltransferase 12)
- KYNU (kynureninase)
- CAPG (capping actin protein, gelsolin like)
- DEFB1 (defensin beta 1)
- BLVRB (biliverdin reductase B)
- APOE (apolipoprotein E)
- FMO5 (flavin containing dimethylaniline monoxygenase 5)
- CRYAB (crystallin alpha B)
- BDH2 (3-hydroxybutyrate dehydrogenase 2)
- NREP (neuronal regeneration related protein)
- HMOX1 (heme oxygenase 1)
- NIPSNAP1 (nipsnap homolog 1)
- CAT (catalase)
- TCN1 (transcobalamin 1)
- DDX17 (DEAD-box helicase 17)
- IL18 (interleukin 18)
- KLF4 (KLF transcription factor 4)
- VAT1 (vesicle amine transport 1)
- RGS2 (regulator of G protein signaling 2)
- SELENBP1 (selenium binding protein 1)
- LY75 (lymphocyte antigen 75)
- NR1H2 (nuclear receptor subfamily 1 group H member 2)
- SLC11A2 (solute carrier family 11 member 2)
- NNT (nicotinamide nucleotide transhydrogenase)
- CEBPA (CCAAT enhancer binding protein alpha)
- UBL3 (ubiquitin like 3)
- KCNJ16 (potassium inwardly rectifying channel subfamily J member 16)
- CKB (creatine kinase B)
- CCNG2 (cyclin G2)
- G6PD (glucose-6-phosphate dehydrogenase)
- FGG (fibrinogen gamma chain)
- FXYD2 (FXYD domain containing ion transport regulator 2)
- MSRB2 (methionine sulfoxide reductase B2)
- DTX4 (deltex E3 ubiquitin ligase 4)
- IKZF1 (IKAROS family zinc finger 1)
- AGT (angiotensinogen)
- LTF (lactotransferrin)
- PYCARD (PYD and CARD domain containing)
- PDZK1IP1 (PDZK1 interacting protein 1)
- NUPR1 (nuclear protein 1, transcriptional regulator)
- DBI (diazepam binding inhibitor, acyl-CoA binding protein)
- ELP1 (elongator acetyltransferase complex subunit 1)
- TENT5A (terminal nucleotidyltransferase 5A)
- GATM (glycine amidinotransferase)
- PIK3R1 (phosphoinositide-3-kinase regulatory subunit 1)
- MAGED1 (MAGE family member D1)
- HMGCS1 (3-hydroxy-3-methylglutaryl-CoA synthase 1)
- NEFL (neurofilament light chain)
- UGT2B28 (UDP glucuronosyltransferase family 2 member B28)
- ID2 (inhibitor of DNA binding 2)
- ADGRE5 (adhesion G protein-coupled receptor E5)
- RUBCNL (rubicon like autophagy enhancer)
- ARMCX3 (armadillo repeat containing X-linked 3)
- RASSF4 (Ras association domain family member 4)
- LGALS3BP (galectin 3 binding protein)
- CFB (complement factor B)
- QPRT (quinolinate phosphoribosyltransferase)
- GSTA4 (glutathione S-transferase alpha 4)
- DUSP1 (dual specificity phosphatase 1)
- ALAD (aminolevulinate dehydratase)
- MVP (major vault protein)
- ACSL1 (acyl-CoA synthetase long chain family member 1)
- PDLIM1 (PDZ and LIM domain 1)
- DKK1 (dickkopf Wnt signaling pathway inhibitor 1)
- MPC2 (mitochondrial pyruvate carrier 2)
- IMPA2 (inositol monophosphatase 2)
- OPN3 (opsin 3)
- CTSG (cathepsin G)
- GPER1 (G protein-coupled estrogen receptor 1)
- ERBB2 (erb-b2 receptor tyrosine kinase 2)
- IGFBP6 (insulin like growth factor binding protein 6)
- CITED2 (Cbp/p300 interacting transactivator with ED-rich tail 2)
- APOBEC3B (apolipoprotein B mRNA editing enzyme catalytic subunit 3B)
- GSTP1 (glutathione S-transferase pi 1)
- ACAA1 (acetyl-CoA acyltransferase 1)
- PPM1H (protein phosphatase, Mg2+/Mn2+ dependent 1H)
- CXCL12 (C-X-C motif chemokine ligand 12)
- FGB (fibrinogen beta chain)
- CCL5 (C-C motif chemokine ligand 5)

Down-regulated or lower (57):
ADAM9 ADGRF5 AKAP12 AMIGO2 CADM1 CALD1 CAST CD52 CDC42BPA CEMIP2 COL11A1 CXCL8 CYCS DKK3 DOCK4 DPH2 DUSP6 EIF5A ELK3 EMP1 ERG F2R F2RL1 FABP5 GUCY1A1
HES1 HSD17B11 ICAM1 IER3 IGHM INPP1 ITGB5 KLHL23 KRT18 MAFF ME2 MRPL12 MYH11 PDLIM3 PDLIM5 PHLDA1 RGCC RRM2 SLC12A2 SLC16A3 SLC25A32 SPARCL1 SPON1 STEAP1 SYNM
THBS1 TM4SF1 TSPAN4 UPP1 VCAN VDAC1 XIST
